Gene list: Preovulatory Cumulus Mural Granulosa GSE46490 1
Species: Homo sapiens
Database: Enrichr library RNAseq Automatic GEO Signatures Human
Study: GSE46490
Set type: genes differentially expressed between conditions of a GEO RNA-seq study

Up-regulated or higher (250):
ABCA1, ABHD5, ACOX1, ACSS3, ADAMTS1, ADIRF, AFG3L2, AHR, AK7, ALDH4A1, ALDH6A1, ANPEP, AOX1, APBB3, APOA1, ARGLU1, ARID3B, ARID4A, ARL4A, ASAH1, AUH, BACH1, BCL3, BCO2, BDH1,
BHLHE40, BMPR1B, C11orf71, C11orf96, C1R, C1S, CA5B, CCDC25, CCDC85A, CCL20, CCNL1, CDC42EP4, CDK18, CH507-42P11.8, CIRBP, CITED1, CMTM7, CNKSR3, COL15A1, COL4A5, COQ8A, CREG1, CSRNP1, DBP, DCUN1D3,
DECR1, DERA, DGAT1, DHRS9, DHTKD1, DLD, DMTN, DNMT3B, DOCK8, DOLK, DTWD1, DUSP5, DUSP6, EAF1, EDEM1, EGR3, EML2, EPN3, EPOP, ERRFI1, ESCO2, ETF1, ETFA, FBP1, FBXL4,
FDCSP, FGG, FHL1, FOSB, FPGS, GAMT, GANC, GNS, GREB1L, GRINA, GRIP1, GTF2IP20, H1-2, H2AC6, H2BC21, HDC, HDHD3, HLF, HMGN3, HSD17B1, HSPG2, ID4, IL13RA1, INPP4B, ISCA1,
JMJD1C, KAT2A, KDM3A, KLF3, KLF4, KLF6, KLHL15, KLHL18, LDLRAD2, LPCAT3, LPIN3, LRP4, LSR, LTA4H, MAFK, MAGI1, MAP3K8, MAP7, MCC, MCCC1, MCCC2, MCL1, MERTK, MFSD2A, MFSD6,
MIDEAS, MIDN, MOCOS, MRPS28, MSR1, MTRNR2L1, NAA38, NCOA7, NEDD9, NFKBIZ, NOP58, NR1D2, NR4A1, NR4A2, NRG2, NTS, ODC1, OPLAH, OTUD1, PBLD, PDE4D, PEBP1, PER1, PER2, PER3,
PGA4, PGA5, PGAP2, PHYH, PHYHD1, PIGA, PIM1, PKP2, PLD2, PLK3, PMPCB, PNRC1, PPL, PPM1H, PPM1L, PPP1R15B, PRDX3, PRKAA1, PSMB9, PTGER3, QTRT1, RAB11FIP3, RAPGEF2, RARRES2, RASL11A,
RBMS3, RGCC, RGS18, RGS2, RGS3, RHBDF1, RHPN1, RIDA, RNASET2, RP1-206D15.5, RP11-437B10.1, RP11-631M6.2, RRP12, RXRA, SELENBP1, SERPINB1, SERPINE1, SETDB2, SGK1, SHISA2, SIAE, SLC19A2, SLC25A25, SLC2A4, SLC44A2,
SMC6, SOCS3, SP110, SPATA2, SPHKAP, SREBF1, SREK1, SRF, SRSF5, SRSF7, STAT1, SUCLG2, SULT1A1, TBL1XR1, TECRL, TEF, TGM4, TIMMDC1, TK2, TMCO6, TMEM52, TMEM87A, TMEM91, TNFAIP3, TNFRSF11B,
TOB1, TPCN1, TRA2A, TRA2B, TRIB1, TRIM22, TSFM, TSNARE1, TTC38, TUBB4A, UAP1, UBL7, USP13, USP40, VCAM1, VCF1, VPS36, VWA8, WEE1, ZC3H12A, ZFHX3, ZFP36, ZFP36L2, ZNF281, ZNF548

Down-regulated or lower (250):
LXN, LIMD1, AFF3, GOLPH3L, HCFC2, BTN2A2, VASH1, MAP1LC3A, TMEM59L, ATF7, PXDN, HTRA1, ZNF71, PGR, B4GALT5, PLOD2, ANKRD52, KIF3C, PEMT, CDH11, SLC44A3-AS1, PPP1R14C, ZNF613, ARSK, SYNPO2,
BICD1, COTL1, MT1A, UBASH3B, RIMS2, ZBTB33, FKBP1B, CBLN1, NEXN, C3orf36, ERC1, COL6A2, DDIT4, GAP43, DOK5, NPTX1, KALRN, ZNF594, ILDR2, VCAN, MACO1, RHOBTB3, ACSS1, ZNF253, OBSCN,
EPHB2, CIB4, CLMP, HSD3BP3, IGDCC4, TIPE3, RYR2, RBM48, AMIGO2, HSD3BP1, GOLM1, TXNIP, FLCN, ZNF629, FLNC, PLA2G15, NRIP3, SALL2, CDK2AP1, FHOD3, PSD3, FBXO32, SAMD4A, KCNH3, MAP1S,
ZDHHC11, ITGB5, PRKCD, PDRG1, CRHBP, NUAK1, PCDHGC3, BCAR3, CD276, MYO7B, CHRNA7, GAPDHP32, ST8SIA6, SOX9, GSTM3, GDF7, TTC9, EMILIN3, RUSC2, ARL10, LGR4, MYO1D, GPR161, SPATS2, SNTB1,
C18orf54, MYL9, CLIP2, MEDAG, PTPN5, AL513122.2, SPARC, SHE, C2CD4D, HTRA3, CRYAB, PI16, TNC, PHKA2, FN1, CBL, TET3, OTOF, RNF145, NHSL3, NEK6, HTR7, TIMP3, KCNK13, WFDC2,
CRH, BEX1, RAB6B, TCEAL5, NRXN3, CHDH, MXRA5, EXT1, EPHB1, CACNA1B, GPX3, CIMIP2C, AR, EEF1A2, TDRD10, FMNL3, TUBB2B, HSD3BP5, PPP1R3F, KCNK1, MYO7A, C19orf12, SLC1A3, DCHS1, SNTG2,
AEBP1, LIPG, MPC2, CORO2A, SPRR2G, SPARCL1, ARHGEF18, ZNF91, MDK, ADAM12, STAC, KCNK3, LTBP2, UAP1L1, GAL, CAMK1D, NCS1, KIF1A, TTBK1, LGALS1, ZBED3, IGFBP5, PRR9, ARPP21, SNX30,
ATL2, CTTNBP2NL, BACE1, MAGED4, XYLT1, ZNF234, DNAH10, CERCAM, MAOB, FABP3, HPS3, TPO, RAB3B, SYN1, ACTA2, TSPAN5, E2F7, PLXND1, CTD-3138B18.4, SMOC2, CACNA1C, ADAMTS16, MTNR1B, ACHE, RASGEF1C,
THEM5, BUD13P1, RGS4, ADCY6, HSD3BP2, ARRDC4, PGM5, RGS10, ZNF555, CCDC3, ULBP1, CLSTN2, ZNF836, BTN2A1, SH3RF1, TUBB3, TP53INP1, DUSP9, HSD3B1, PARM1, SYNDIG1, ITGA3, MTCL1, TBC1D1, PTGIS,
DUOX2, DIDO1, L1CAM, FBLN5, TMEM185A, MRC2, CALB2, JRK, GPRC5B, SLC26A11, CBLB, BMPER, CHAC1, KCTD21, CSPG4, GRIN2A, LTBP1, CTD-2561J22.2, THSD7B, ZNF607, SLC16A13, ZFP3, TAC3, MCAM, IGSF3
